# HMX3

Organism: Homo sapiens
Source: Harmonizome dataset CM4AI KOLF21J CRISPRi Gene Perturbation Atlas
Set type: gene perturbation
Association: gene-gene perturbation associations by differential expression of gene A following perturbation of gene B
Measurement: gene expression by RNA-seq

H6 family homeobox 3.  (NCBI Entrez Gene Database, 340784)

Increased expression (269):
FGF23, PEAR1, TMEM191B, KCNJ1, FAM90A1, TUBB1, RSPO1, TLX2, SSTR5, SHCBP1L, FLI1, ADAD2, MYOM3, TNFSF15, TCHH, AKR7L, SLC26A9, LIPN, KNG1, PTX4, SPINK4, TMEM176A, MUC1, PDIA2, RAX,
EPPIN, SERPINE3, TGFB3, SLC39A4, SPAG8, NR4A3, LHX6, ALDH8A1, SGCA, SGCG, DHRS9, EBI3, GALP, SGK2, ICAM5, ASCL1, GAD2, RXRG, C11orf87, BIRC3, GMFG, RGPD3, CRX, TMEM82, SPDYE11,
B3GNT3, SLC39A12, OR4D9, TPPP, ITIH6, ASCL2, NKAPL, COXFA4L3, SELE, GBP4, C3AR1, LTB4R2, CLDN16, OR2T8, TTR, WNT16, RAB36, GPR37L1, NGEF, ZNF705D, STING1, ALPG, CSNK2A2IP, EXOC1L, IRF2-DT,
NOTCH2NLB, CIMAP1D, CIBAR2, GLYATL1B, PPDPFL, GSTT4, H1-8, CFAP141, GUCY1A1, F5, ARL14EPL, PCDHB13, PRB4, ACTL10, HHEX, OR2A25, TAS2R31, RAET1G, SYCP1, TAS2R3, MS4A6E, GJA9, TMPRSS11E, CLDN2, DSG1,
CLEC6A, PRDM6, WDR93, SOAT2, COX8C, NPIPB7, PRR4, SEMA3G, IL5, TACSTD2, ANXA13, GAST, ZACN, CDC20B, CREG2, CD248, TRIM55, DRD2, TEKT5, TEKT2, CHI3L2, SLC22A24, FBXO40, KLK7, CDH19,
SLC6A12, SLC11A1, SYNE3, ADGRA1, TTC16, SPATA31E1, CYP1A1, ZNF549, KLF2, RNASE11, WFDC9, PLET1, KLK3, SPATA9, TSPAN19, POU4F2, PCDHAC2, IL24, CASQ1, TM4SF19, SORBS2, ZNF835, PDK1, UPK1A, ALDH3A1,
MYLK2, RIBC1, CLRN2, ITGB7, PDCD1LG2, HS6ST1, SIGLEC15, GSTA1, GPR61, OR4D1, DAW1, QRFP, NLRP14, MMP12, SARNP, ACKR2, STMND1, MAPK11, DMBT1, PRSS50, FOSB, PHOSPHO1, CMPK2, PPEF2, GH2,
TTC36, SLCO1C1, RNF148, CGA, NLRP5, CD8B, APOL6, DEFB134, CCL27, NEUROG1, NXNL1, OXGR1, EDN1, G0S2, GNA15, SLC67A1, SHISAL2A, PLA2G2A, FRMD1, HDAC8, RNASEH1, GPATCH1, PXMP4, SEC14L1, LPA,
RBM24, CAPN9, PDCD11, ARHGAP30, HKDC1, IZUMO2, EIF4EBP3, INA, ZNF846, MRPL33, JMJD4, PLEKHF1, EFNA2, KIF7, SCX, ID2, HMX2, PTK2, FBXW10, DMGDH, SOBP, NWD1, GSTT2B, DCUN1D3, NPIPB15,
ZNF561, ERICH1, RPS6KA3, TCTN1, BRWD1, H3C14, GABRA2, GEMIN2, USP39, GPD2, LMF1, LPCAT1, RDX, B4GALNT4, PIH1D1, EXOSC10, DECR2, TONSL, FBRS, RAB33A, ZNF891, PLAC9, VAMP1, TRIM37, DDIAS,
SPRED1, TPRG1L, KIF1A, ZMAT5, MLXIP, RASA1, BRPF1, CYP27C1, BCL2L11, TMED3, COL21A1, NT5C3A, MYO9B, ZNF143, SEMA3C, IFTAP, ACP2, GPR173, ASB7

Decreased expression (137):
ART3, PAOX, ERH, ASIP, OSCAR, EPB41L4B, ZNF32, MED4, PCDHB12, TLR5, LURAP1L, SLC5A2, HPCAL4, SV2B, CBFA2T3, HES4, ETV7, RPH3A, HMGN5, PRSS35, ALDH1A1, TUBB8, MANSC4, NOL3, APLN,
TFPI, ARHGAP9, ARG1, EOLA1, ILDR2, ARHGEF37, LMNTD2, TMEM40, PROC, CDH22, CD27, C11orf42, BLNK, DRD3, TERB1, DENND2D, SYT5, GTSF1, SMIM45, UBE2R2, NOL7, ACVR1C, ARMC9, FANCI, UQCRH,
NDC1, CXADR, ECHS1, RBM27, IKZF2, TMEM91, SRSF5, NCK1, NAGS, CCDC88B, IFITM1, TDRD5, SHROOM3, DDR2, ZNF599, NATD1, CCL2, ZNF75D, ZNF646, ZNF343, ANXA7, FBXO25, RIN3, MARCHF5, TCEANC,
BUD31, DGKA, TEK, ZNF7, IL15RA, PTAFR, C7orf78, FSCN1, VWA2, ART5, PRCC, NUP54, RBPJL, PDE9A, ZNF182, SLC39A6, HADHA, PON2, TET1, SEMA4B, ZNF766, HDDC2, SELENOH, WAPL, SLC45A4,
IFT70A, FBLN2, DSCAML1, HPCA, ASF1A, DCAF1, MPV17L, TOGARAM2, KRTCAP3, MINDY4, TMSB10, APP, RYBP, SPOCK3, TBX19, BTF3, S100A6, TFE3, MYL12A, PRKCG, ANKRD17, H1-0, WFDC2, OAT, STAT4,
HNRNPUL2, CMAS, NDUFS1, AJAP1, PBRM1, ATAD2B, CTTN, FSTL5, GTF2IRD2B, ERVMER34-1, RPS3, EFCAB7
